Gene list: CRCGN011_HEPG2_24H:A11
Species: Homo sapiens
Database: Harmonizome dataset Carcinogenome Chemical Perturbation Carcinogenicity Signatures
Description: picloram, technical grade 2.56 um perturbation at 24 h in HEPG2 (Carcinogenome)
Set type: small molecule perturbation
Association: gene-small molecule perturbation associations by differential expression of gene following small molecule perturbation
Measurement: gene expression by L1000 assay

Increased expression (42):
PLS1, ST3GAL5, HERC6, SNAP25, COQ8A, PPARG, BZW2, KLHL9, CPSF4, TIAM1, UBQLN2, CHMP6, ATP11B, P4HTM, CEBPZ, SLC38A10, CHN1, VPS45, DYRK3, NT5DC2, TREM1, CYCS, RRS1, RPS6KA1, LRRC59,
MAST2, CRELD2, FOCAD, FNDC3B, PARP2, FASTKD5, DPM3, USP18, RNF167, PRR15L, NR1H2, REG1B, REG1A, TNFRSF11A, GEMIN4, ADGRE5, HOOK2

Decreased expression (61):
ZW10 VAT1 IARS2 RPIA ARID5B DNAJA3 FGFR4 RALA FAIM ACAA1 GNAS LRRC41 HEATR1 ST6GALNAC2 OXA1L ZNF764 SQOR DNAJC15 MAP4K4 ITIH3 IRAG2 TCFL5 BRAF RBM15B YAF2
FZD6 ZMYM1 SLC35F2 HSPA4 CPB2 GOLT1B ZNF586 SERPINC1 FGF4 CORO2A AKR1C1 MBL2 SERPINF2 HPD ECEL1 CRHBP APOH MAT1A AAR2 MBD5 MRPL18 HPX DNAJB6 PUS3 POLR3K
PTCD2 ITIH2 AHSG SERPIND1 PRDX1 DLAT HACD3 CRYGB COL6A3 ADH1A F9
